Gene list: LJP007 A549 24H-BMS-777607-10
Species: Homo sapiens
Database: Enrichr library LINCS L1000 Chem Pert
Set type: genes differentially expressed after treatment with a drug or compound
Resource: https://clue.io/

Up-regulated or higher (6):
- BAX (BCL2 associated X, apoptosis regulator)
- CDKN1A (cyclin dependent kinase inhibitor 1A)
- CXCL9 (C-X-C motif chemokine ligand 9)
- DST (dystonin)
- GADD45A (growth arrest and DNA damage inducible alpha)
- ZMAT3 (zinc finger matrin-type 3)

Down-regulated or lower (6):
ADH1B, LPL, USP1, SCGB1D2, KCTD12, SRSF6
